# Docetaxel (Trihydrate)_SW 1088

Organism: Homo sapiens
Source: Harmonizome dataset Tahoe Therapeutics Tahoe 100M Perturbation Atlas
Set type: drug perturbation
Association: gene-drug perturbation associations by differential expression of gene following drug perturbation
Measurement: gene expression by RNA-seq

Docetaxel (Trihydrate) perturbation in SW 1088 cell line (Tahoe Therapeutics)

Increased expression (100):
- IGFBP3 (insulin like growth factor binding protein 3)
- CDH13 (cadherin 13)
- SPTBN1 (spectrin beta, non-erythrocytic 1)
- AKAP9 (A-kinase anchoring protein 9)
- UBC (ubiquitin C)
- TMSB10 (thymosin beta 10)
- SND1 (staphylococcal nuclease and tudor domain containing 1)
- RPL37A (ribosomal protein L37a)
- TIMP3 (TIMP metallopeptidase inhibitor 3)
- NAP1L1 (nucleosome assembly protein 1 like 1)
- RPS27A (ribosomal protein S27a)
- HELZ (helicase with zinc finger)
- TMEM158 (transmembrane protein 158)
- PTK2 (protein tyrosine kinase 2)
- RPS19 (ribosomal protein S19)
- HSP90AB1 (heat shock protein 90 alpha family class B member 1)
- RAB8B (RAB8B, member RAS oncogene family)
- TLK1 (tousled like kinase 1)
- PDE4D (phosphodiesterase 4D)
- EEF2 (eukaryotic translation elongation factor 2)
- KAZN (kazrin, periplakin interacting protein)
- FLNA (filamin A)
- FAM13A (family with sequence similarity 13 member A)
- ARMC9 (armadillo repeat containing 9)
- NPM1 (nucleophosmin 1)
- NCOR1 (nuclear receptor corepressor 1)
- CXCL8 (C-X-C motif chemokine ligand 8)
- ORC4 (origin recognition complex subunit 4)
- PFKFB3 (6-phosphofructo-2-kinase/fructose-2,6-biphosphatase 3)
- YWHAE (tyrosine 3-monooxygenase/tryptophan 5-monooxygenase activation protein epsilon)
- MBNL2 (muscleblind like splicing regulator 2)
- RPS6 (ribosomal protein S6)
- KDM2A (lysine demethylase 2A)
- DIDO1 (death inducer-obliterator 1)
- CD55 (CD55 molecule (Cromer blood group))
- DYNC2I1 (dynein 2 intermediate chain 1)
- DENND1A (DENN domain containing 1A)
- HNRNPH1 (heterogeneous nuclear ribonucleoprotein H1)
- SLC2A1 (solute carrier family 2 member 1)
- H1-0 (H1.0 linker histone)
- RAB2A (RAB2A, member RAS oncogene family)
- RPL8 (ribosomal protein L8)
- NUFIP2 (nuclear FMR1 interacting protein 2)
- RPS12 (ribosomal protein S12)
- ITGA5 (integrin subunit alpha 5)
- CUL4A (cullin 4A)
- TPI1 (triosephosphate isomerase 1)
- CAPN2 (calpain 2)
- ROCK1 (Rho associated coiled-coil containing protein kinase 1)
- EHBP1 (EH domain binding protein 1)
- RPL36A (ribosomal protein L36a)
- FNBP1L (formin binding protein 1 like)
- RPL12 (ribosomal protein L12)
- SAMD4A (sterile alpha motif domain containing 4A)
- MACF1 (microtubule actin crosslinking factor 1)
- AUTS2 (activator of transcription and developmental regulator AUTS2)
- SPPL3 (signal peptide peptidase like 3)
- FNBP4 (formin binding protein 4)
- DST (dystonin)
- KYNU (kynureninase)
- DYNC1I2 (dynein cytoplasmic 1 intermediate chain 2)
- TM4SF1 (transmembrane 4 L six family member 1)
- ROBO1 (roundabout guidance receptor 1)
- NFKB1 (nuclear factor kappa B subunit 1)
- RPS17 (ribosomal protein S17)
- PHF3 (PHD finger protein 3)
- IMMP2L (inner mitochondrial membrane peptidase subunit 2)
- CANX (calnexin)
- WDFY2 (WD repeat and FYVE domain containing 2)
- LSAMP (limbic system associated membrane protein)
- PID1 (phosphotyrosine interaction domain containing 1)
- PDS5A (PDS5 cohesin associated factor A)
- REV3L (REV3 like, DNA directed polymerase zeta catalytic subunit)
- CD2AP (CD2 associated protein)
- CAP1 (cyclase associated actin cytoskeleton regulatory protein 1)
- RPTOR (regulatory associated protein of MTOR complex 1)
- VMP1 (vacuole membrane protein 1)
- LRBA (LPS responsive beige-like anchor protein)
- PRKCA (protein kinase C alpha)
- CIRSR (corepressor of RBPJ and splicing regulator)
- BAZ2B (bromodomain adjacent to zinc finger domain 2B)
- SLC30A9 (solute carrier family 30 member 9)
- PDGFC (platelet derived growth factor C)
- RPLP2 (ribosomal protein lateral stalk subunit P2)
- CTNNA1 (catenin alpha 1)
- KCMF1 (potassium channel modulatory factor 1)
- CTIF (cap binding complex dependent translation initiation factor)
- AHNAK (AHNAK nucleoprotein)
- EIF3A (eukaryotic translation initiation factor 3 subunit A)
- RPL10A (ribosomal protein L10a)
- PLOD2 (procollagen-lysine,2-oxoglutarate 5-dioxygenase 2)
- MAP4K5 (mitogen-activated protein kinase kinase kinase kinase 5)
- ARHGAP32 (Rho GTPase activating protein 32)
- TRIO (trio Rho guanine nucleotide exchange factor)
- HUWE1 (HECT, UBA and WWE domain containing E3 ubiquitin protein ligase 1)
- DYNC1LI2 (dynein cytoplasmic 1 light intermediate chain 2)
- SUPT6H (SPT6 homolog, histone chaperone and transcription elongation factor)
- B4GALT1 (beta-1,4-galactosyltransferase 1)
- TBC1D22A (TBC1 domain family member 22A)
- RPL7A (ribosomal protein L7a)

Decreased expression (100):
- MT2A (metallothionein 2A)
- B2M (beta-2-microglobulin)
- GAPDH (glyceraldehyde-3-phosphate dehydrogenase)
- HLA-B (major histocompatibility complex, class I, B)
- CD44 (CD44 molecule (IN blood group))
- TGFBI (transforming growth factor beta induced)
- IGFBP7 (insulin like growth factor binding protein 7)
- COL6A1 (collagen type VI alpha 1 chain)
- LDHA (lactate dehydrogenase A)
- MAP1B (microtubule associated protein 1B)
- FN1 (fibronectin 1)
- SERPINE1 (serpin family E member 1)
- ARRDC3 (arrestin domain containing 3)
- H3-3B (H3.3 histone B)
- PKM (pyruvate kinase M1/2)
- COL6A3 (collagen type VI alpha 3 chain)
- ZNF395 (zinc finger protein 395)
- PTPN12 (protein tyrosine phosphatase non-receptor type 12)
- SDC4 (syndecan 4)
- RTN4 (reticulon 4)
- SLC4A7 (solute carrier family 4 member 7)
- MAML2 (mastermind like transcriptional coactivator 2)
- ZC3HAV1 (zinc finger CCCH-type containing, antiviral 1)
- WDPCP (WD repeat containing planar cell polarity effector)
- SMAD3 (SMAD family member 3)
- LRRFIP1 (LRR binding FLII interacting protein 1)
- AP2B1 (adaptor related protein complex 2 subunit beta 1)
- TXNIP (thioredoxin interacting protein)
- P4HA1 (prolyl 4-hydroxylase subunit alpha 1)
- MBNL1 (muscleblind like splicing regulator 1)
- SETD5 (SET domain containing 5)
- ITGB1 (integrin subunit beta 1)
- LGALS1 (galectin 1)
- FAM13B (family with sequence similarity 13 member B)
- PTPN14 (protein tyrosine phosphatase non-receptor type 14)
- GFPT2 (glutamine--fructose-6-phosphate transaminase 2)
- CALD1 (caldesmon 1)
- HIF1A (hypoxia inducible factor 1 subunit alpha)
- VCL (vinculin)
- CXCL3 (C-X-C motif chemokine ligand 3)
- SEPTIN7 (septin 7)
- EXT1 (exostosin glycosyltransferase 1)
- PDIA3 (protein disulfide isomerase family A member 3)
- RRBP1 (ribosome binding protein 1)
- LOXL2 (lysyl oxidase like 2)
- STC1 (stanniocalcin 1)
- COL1A1 (collagen type I alpha 1 chain)
- ARL6IP1 (ARL6 interacting reticulophagy regulator 1)
- NAMPT (nicotinamide phosphoribosyltransferase)
- KMT2E (lysine methyltransferase 2E (inactive))
- SRPK2 (SRSF protein kinase 2)
- ITFG1 (integrin alpha FG-GAP repeat containing 1)
- EGR1 (early growth response 1)
- PTGES2 (prostaglandin E synthase 2)
- AVL9 (AVL9 cell migration associated)
- LRPPRC (leucine rich pentatricopeptide repeat containing)
- HMGA2 (high mobility group AT-hook 2)
- SPARC (secreted protein acidic and cysteine rich)
- STK17A (serine/threonine kinase 17a)
- PTN (pleiotrophin)
- ELL2 (elongation factor for RNA polymerase II 2)
- SOD2 (superoxide dismutase 2)
- MTPN (myotrophin)
- KHDRBS1 (KH RNA binding domain containing, signal transduction associated 1)
- GOLPH3 (golgi phosphoprotein 3)
- TOP2A (DNA topoisomerase II alpha)
- ACTR2 (actin related protein 2)
- RNF24 (ring finger protein 24)
- POTEF (POTE ankyrin domain family member F)
- HNRNPA2B1 (heterogeneous nuclear ribonucleoprotein A2/B1)
- NBAS (NBAS subunit of NRZ tethering complex)
- AP3B1 (adaptor related protein complex 3 subunit beta 1)
- ACTG1 (actin gamma 1)
- KCNMA1 (potassium calcium-activated channel subfamily M alpha 1)
- SLC39A14 (solute carrier family 39 member 14)
- AFF4 (ALF transcription elongation factor 4)
- PFKFB4 (6-phosphofructo-2-kinase/fructose-2,6-biphosphatase 4)
- FNBP1 (formin binding protein 1)
- SRSF11 (serine and arginine rich splicing factor 11)
- CKAP5 (cytoskeleton associated protein 5)
- PRSS23 (serine protease 23)
- EIF2AK3 (eukaryotic translation initiation factor 2 alpha kinase 3)
- AKAP13 (A-kinase anchoring protein 13)
- ZSWIM6 (zinc finger SWIM-type containing 6)
- TRA2A (transformer 2 alpha homolog)
- ECE1 (endothelin converting enzyme 1)
- ANKIB1 (ankyrin repeat and IBR domain containing 1)
- TMEM131 (transmembrane protein 131)
- IARS1 (isoleucyl-tRNA synthetase 1)
- NUCKS1 (nuclear casein kinase and cyclin dependent kinase substrate 1)
- MAP4K4 (mitogen-activated protein kinase kinase kinase kinase 4)
- HMGB1 (high mobility group box 1)
- ROBO2 (roundabout guidance receptor 2)
- ZEB1 (zinc finger E-box binding homeobox 1)
- FTL (ferritin light chain)
- DHX29 (DExH-box helicase 29)
- PALLD (palladin, cytoskeletal associated protein)
- NFIX (nuclear factor I X)
- SEC24D (SEC24 homolog D, COPII component)
- FOSL1 (FOS like 1, AP-1 transcription factor subunit)
